# BRD-K92440102

Organism: Homo sapiens
Source: Harmonizome dataset LINCS L1000 CMAP Chemical Perturbation Consensus Signatures
Set type: small molecule perturbation
Association: gene-small molecule associations by differential expression of gene following small molecule perturbation
Measurement: gene expression by L1000 assay

Increased expression (195):
UST, NOVA1, SH3BGRL, HIF1A, SYT17, TRIB1, BMP2, CLCNKB, MAN1C1, ZBTB24, KRTAP5-9, INPP5K, USP21, USP10, TPCN1, IPCEF1, TIMP4, NRIP1, G3BP2, MBTPS1, GFAP, TADA3, IKBKE, TBC1D13, ZC3H12A,
KLF9, MLYCD, NRCAM, MARCHF6, MARCKSL1, BRINP1, BDNF, DYRK1A, ZEB1, TNIK, DGKI, SCPEP1, DGKD, CRTAP, RBM47, FCGBP, NBEA, NAV2, EGF, PPM1E, TSC1, ASB1, LINC01963, ZCCHC2, PPP3CC,
RGS16, VEGFA, KLHL3, NTRK2, STX4, SLC7A2, PTEN, PHKA1, CCDC93, ATP6V0A4, HMGN5, SNX13, SOCS1, PTPRA, CLCN4, RUBCN, SUPT7L, PLPP3, WDR37, SOCS6, SETD4, CENPT, TERF2, SPRING1, BHLHE40,
DENND4A, HNRNPH2, GFPT2, S100A7, JUNB, CSNK1D, KRT38, TENT4A, PLEKHB2, FZD7, LCN2, GTF2E2, GOLPH3, SLC12A6, BAG5, ABCF3, CREBL2, MNT, LRRC8B, CCPG1, COLGALT2, NONO, KAT2B, ZNF331, KYNU,
SATB1, KCNJ16, B4GALT3, FOXE1, IST1, CCNI, RRN3, OXTR, LTF, RAB7A, ZMIZ1, POFUT2, PHLPP1, STX6, FHIT, HMGA2, AREL1, DCAF8, LINC01278, ICE1, CLTA, JARID2, ASTN1, GALNT7, ESRRG,
DENND4B, ADAM22, KRT33B, DUOX2, UBE2E1, NAA40, CXCL2, TNFSF13, EPB41L5, PCF11, UBA1, CRYGA, CDK16, RPH3AL, SMURF1, RO60, RCAN1, TPST2, ARL8B, MINK1, TRA2B, CYLD, RASA1, BCLAF1, NOX4,
FAM13A, SEC63, ARHGAP12, EPCIP, SYNCRIP, RAB1B, UNC119B, FAM184A, EFHD2, DAP, PRKCA, GOLGA8A, MTCH1, LGALS8, DTNA, FGF2, VLDLR, ADARB1, SERP1, LY6G5C, ANKRD49, TCP10L3, GYPB, DNM1L, JADE1,
MAPK10, KCNQ1, GPRASP1, RNASE3, SLC26A4, PPFIBP2, PCOLCE2, CNPY3, SLC12A3, ATP13A3, FZD3, TMPRSS2, WDFY3, RNASE2, MGST2, MAP3K5, MIR9-1HG, ST8SIA5, LBH, ATP13A1

Decreased expression (205):
MRPL16, NDUFS3, PSMA5, ASF1B, ADRA2C, CYP2J2, CWF19L1, C10orf95, FCRL2, SPON1, DTYMK, NDUFA7, PAFAH1B3, P2RX1, RPS6KA5, STMN3, MRPS7, WDR76, NDUFA8, TXNL4A, LMTK1, RAD51C, NAALADL1, SERPINA6, SLC6A11,
RBMX2, LILRA3, POFUT1, RASL12, PSMC3, PLSCR1, GEMIN2, MEST, MCTP2, RPL35, PSMA2, CORT, MRPL17, SQOR, ADARB2, MCM3, TMEM40, FXYD1, SNRPD2, CKAP5, LBR, ACBD4, LRRC20, EMILIN1, PDLIM2,
CLUL1, SDS, PRIM2, MOSPD3, SIGMAR1, GJB1, SH3PXD2A, SEM1, HIGD1A, SKP2, AHCY, GAD2, ATP5MC1, BCL2L10, OLFML2B, SEMA3B, PILRA, TSEN34, CASP4, MSLN, WASHC5, GFOD1, UBE2S, CYP4F2, SP140,
HOOK1, S1PR4, RCC1, RFX3, PSMB7, TPRKB, MEOX1, NDUFB6, CCDC51, H2BC9, MRPL22, PSME1, UBE2D2, PAGE4, MYL3, F10, GSDMD, RAD54B, PRRG3, GPR88, LRRC42, SLC27A5, ALG5, ACTR5, CYTH3,
ATP5MC3, TOMM22, TMEM176A, TSG101, TMEM14A, PARD6A, TPGS2, INPP5D, EGFL6, DFFA, MRPL11, VAMP5, KLK7, SLC39A4, SECTM1, C11orf58, MTERF3, SLAMF7, TREX2, PSPN, HOXA11, RPL24, ESD, BIRC7, PCSK6,
TEDC2, RAB32, SERPING1, GNLY, KCNF1, ASRGL1, TGFBI, LY6E, ACYP1, CYC1, EDEM2, MRPS15, BORA, AOPEP, CBARP, MMP14, MRPL58, E2F1, TUT1, ISOC2, CYP2D7, SDHB, RPL3, HMOX2, POLL,
AOAH, SNAI2, PTGER3, GTF3C3, MRPS31, GALK1, APOBEC3F, ACSL5, ADIRF, ATG3, RARRES2, TIMM8B, GPX7, KLK8, NSG1, CLDN3, STK4, EEF1B2, FFAR3, HINT1, CR1, NCK1, LILRB2, ZNF536, FABP6,
CYP2W1, LIMK2, FXYD3, TTPAL, DIDO1, LANCL1, MAP9, PGBD5, TEAD3, CD200, HOXD9, GPR153, CD244, CNPY2, UQCRQ, STXBP6, MORN1, INCENP, CDC6, ARMC1, SMARCE1, CCDC40, NEK3, PKLR, GPSM2,
FH, RALB, FNTA, TMEM176B, WT1-AS
